DE-60-SD92_0.01uM
Homo sapiens, Harmonizome dataset NIBR DRUG-seq U2OS MoA Box Gene Expression Profiles

Dose=0.01uM, Lamotrigine (Novartis, 3878)

Link: https://pubchem.ncbi.nlm.nih.gov/compound/3878
Set type: drug perturbation
Association: gene-drug perturbation associations by differential expression of gene following drug perturbation
Measurement: gene expression by RNA-seq

Increased expression (7):
- RPS27L (ribosomal protein S27 like)
- UQCRQ (ubiquinol-cytochrome c reductase complex III subunit VII)
- DDTL (D-dopachrome tautomerase like)
- RPS23 (ribosomal protein S23)
- RPS12 (ribosomal protein S12)
- MZT1 (mitotic spindle organizing protein 1)
- COMMD6 (COMM domain containing 6)

Decreased expression (7):
- CABIN1 (calcineurin binding protein 1)
- MYL6 (myosin light chain 6)
- UBAP2 (ubiquitin associated protein 2)
- ENDOV (endonuclease V)
- SGSM3 (small G protein signaling modulator 3)
- LGALS3BP (galectin 3 binding protein)
- AURKB (aurora kinase B)
